Mouse spinal cord 9 months vs 12 months GDS967 aging:332
Mus musculus, Enrichr library Aging Perturbations from GEO

Study: GDS967
Set type: genes differentially expressed between older and younger samples
Resource: http://www.ncbi.nlm.nih.gov/geo/

Up-regulated or higher (223):
2900097C17RIK, Actb, Actg1, Actr2, Adam23, Ahcyl1, Alad, Aldoc, Ap1s1, Ap2b1, Apod, Apoe, App, Aqp4, Arglu1, Arl6ip1, Atp1a1, Atp1a2, Atp5if1, Atp5mj, Atp6v0e2, Atp8a1, B4galt1, Banf1, BC017643,
BC094435, Bnip3, Bola2, Bpnt2, C4a, Calm2, Camp, Cdc50a, Ckb, Cog6, Cox6a1, Cox7a2, Cox7c, Cplx2, Cpsf7, Creb3l1, Cript, Csf1r-ps, Cst3, Cyfip2, Cyp2e1, Dcn, Dhx36, Dlg4, Dnajc8,
Dolpp1, Eid1, Eif3k, Eif4a2, Elavl3, Emd, Enpp2, Entpd4, Fabp7, Foxo4, Fth1, Fut9, Rufy3, Gaa, Gabarap, Gabrb1, Gabrg2, Gapdh, Glo1, Glra1, Gltp, Glul, Gm10221, Gm10709, Gm10845,
Gm11353, Gm14326, Gm15772, Gm4354, Gm6570, Gm9222, Gnao1, Gnas, Gng5, Gpr12, Gpr50, Grb2, Gspt2, Gstm1, H2-T18, Hdlbp, Hint1, Hk1, Hoxd4, Htra2, Ica1, Ift88, Ighd, Il27ra, Immt,
Inpp4a, Itfg1, Kcna1, LOC674800, Ly6c1, Meg3, Mobp, Mt1, Mt2, Psap, Mtpn, Myo7a, Myrf, Ndrg4, Ndufa3, Nefh, Nefl, Nkiras1, Nomo1, Nrcam, Nsf, Nudcd3, Ociad1, Pabpc1, Pafah1b1,
Pcdha12, Pcid2, Pisd, Pla2g1b, Plp1, Polr2a, Ppia, Ppp2r2b, Ppp3ca, Ppp3r1, Prepl, Mbp, Prkacb, Prnp, Psma2, Ptgds, Ptprd, Pura, Rab10, Rab6a, Rae1, Ramp1, Rnf13, Rnf167, Rpl10,
Rpl12-ps1, Rpl19, Rpl21, Rpl22l1, Rpl23a, Rpl34, Rpl37, Rpl41, Rpl5, Rpl7, Rplp1, Rps11, Rps16-ps2, Rps18-ps6, Rps2, Rps23, Rps24, Rps26, Rps27a, Rps27rt, Rps28, Rps3a1, Rps5, Rps6, Rps7,
Rraga, S100a6, S100a8, S100a9, Scg5, Serpina3n, Sf3a2, Sft2d1, Slc4a4, Slco3a1, Snu13, Sprr2e, Sprr2i, Sstr4, Stat3, Sult4a1, Sypl1, Syt11, Tcf4, Tff1, Thumpd1, Tmed9, Tmem119, Tmem129, Tmsb4x,
Tmx2, Tpt1, Tradd, Tsc22d4, Tspo, Tuba1a, Tuba1b, Tuba1c, Tubb4a, Txn2, U90926, Ubb, Ubc, Ube2m, Ugt8a, Uqcrc2, Uqcrq, Vps29, Vsnl1, Xist, Zbtb20, Zfp94, Zwint

Down-regulated or lower (377):
Dcaf12, Hspa1b, Hnrnpa2b1, Eif1b, Srsf11, Anapc11, Pgam1, Ndufb3, Tnk2, Ubl3, Phyh, Napa, Calm1, Calb2, Capns1, Scd1, Dennd5a, Srsf2, Kcnab2, Scg2, Psma6, Dohh, Slc41a1, Uqcrh, Tmsb10,
Tm7sf3, Myoc, Prkcsh, Hspa9, Dnajb1, Pacsin1, Hdgf, Pkm, Maged1, Cd164, Ddit4, Rpl13, Eef1a1, Rmnd5a, Fkbp4, Htra1, Ddx39b, Atp2a2, Rab5a, Psmd6, Fyttd1, Rhob, Prdx3, Syp, Nptn,
Degs1, F3, Macf1, Mapt, Yif1a, Rtn1, Fh1, Prdx6, Ndufs3, Cct4, Penk, Acaa2, Sgk1, Tnpo2, Cct7, Aldoa, Ilrun, Slc6a1, Ina, Eno2, Sdhc, Ap3d1, Pcp4l1, Gng3, Myl12a,
Mfge8, Eif3m, Ypel3, Rrp1, Spock2, Lats2, Ntsr2, Pcsk1n, Spats2, Git1, Acot7, Dnaja1, Ncdn, Cd59a, Cpt1a, Mypop, Gad1, Hspa1a, Myl12b, GM20341, Mid1ip1, Impa1, Mff, Rnf145, Mapk8ip3,
Zmiz2, Psma4, Rtn4, Micos10, Saraf, Gas5, Atp6v0d1, Itm2c, Stmn3, Tmem35b, Tsnax, Rplp0, Acly, Ctnnb1, Pfkm, Tagln3, Cstf2, Rnf11, Gpi1, Wdr77, Tsc22d1, Ank1, Lin7c, Psmd1, Tubb5,
Mycbp2, Fbxo9, Gja1, Ywhaz, GM19491, Gpc1, Strap, Tpi1, Rad21, Ap1ar, Pmp22, Ube2l3, Clk1, Arl1, Tspan7, Ptov1, Sod1, Hspa5, Ndufc1, Abr, Dctn1, Prdx6b, Rab24, Fto, Scd2,
Rxrb, Septin4, Rnf14, Gsn, Nfe2l1, Dip2b, Gfap, Atp5f1e, Sdhb, Nsg2, Dnaja3, Jph3, Fads1, Arl2bp, Arl3, Cltc, Stx7, Snx3, Tubb3, Fscn1, Tle5, Rap1gds1, Timm13, Brox, Pgrmc1,
Eif3c, Atp1b3, Hsp90b1, Stxbp1, Rtn3, Qdpr, Etnk1, Sumo3, Hmgcs1, Pgm2, Pja1, Gas6, Psmc2, Cyc1, Uba1, Zmat3, Sumo1, Hbb-b2, Atp5f1c, Scn1a, Eif4g3, Azin1, Chga, Hsd17b4, Cdk16,
Ncor2, Rps10, Polr2m, Tac2, Slc20a1, Laptm4b, Tra2b, Cab39, Bcat1, Ndufv1, Slc39a7, Chchd10, Pcyt2, Ywhah, Pcbp2, Aimp1, Arxes2, Ppp2r1a, Nbl1, Sdc4, Uso1, Mat2a, Rpl37a, Gatm, Scx,
Hnrnpk, Zfand5, Ndrg1, Cnih1, Rab11b, Kifap3, Jund, Cd9, B2m, Glrb, Dctn2, Chd4, Gdi1, Isca1, Copa, Nudt3, Gnai3, Nrsn1, Sqle, Thy1, Clip4, Sh3gl3, Arfgap2, Map7d1, Ppid,
Mdh2, Slc3a2, Dynll1, Dnajb2, Klk1b22, Btf3, Clu, Aldh1a1, Dync1h1, Tubb2a, Rbm42, Ndufs2, Elob, Rsrp1, Hsph1, Atp5po, Mbd3, Uqcrc1, Park7, Glud1, Dnm1, Mtch1, Atp6v1g1, Myl1, Sparc,
Fancc, Cops8, Map1lc3a, Apbb1, Abhd8, Epn1, Ldhb, Dock9, Pdha1, Snap47, Ca2, Mrfap1, Stmn1, Map1lc3b, Acta1, Slc4a3, Hypk, Laptm4a, Atp6v1h, Calm3, Ybx1, Cx3cl1, Gabarapl1, Syt2, Cmpk1,
Nisch, Dld, Hnrnph1, Rnf208, LOC100504226, Timm23, Mal, Vapb, Mir686, Eno1b, Srsf6, Gsk3a, Lysmd2, Pygm, Tubb3-ps1, Rcn2, Atp9a, Adipor2, Cct5, Uchl1, Rbbp7, Rnf141, Smim48, Lancl1, Mtss2,
Actr3, Aco2, Psmc6, Xpr1, Scn1b, Ran, Hadhb, Wdr1, Add1, Slc22a17, Id2, Ywhaq, Chtop, Atp5c1-ps, Dynlt1a, Hba-a1, Trim28, Dusp1, Slc32a1, Atxn2, Stmn2, Gstp1, Chgb, Atp6v1b2, Pfn2,
Bmi1, Ndn, Atad1, Eef2, Armcx2, Fkbp1a, Mt3, Npepps, Slc25a25, Schip1, Ryr2, Suclg1, Klk6, Ppp2r5c, Necap1, Igsf8, Ogdh, P4hb, Tmed4, Astn1, Eif1, Hspd1, Nefm, Prkar1a, Rack1,
Rhoq, Arpc4
